# LJP005 MCF7 24H-XMD16-144-10

Organism: Homo sapiens
Source: Enrichr library LINCS L1000 Chem Pert
Set type: genes differentially expressed after treatment with a drug or compound
Resource: https://clue.io/

Up-regulated or higher (168):
A2M, ABCB6, ABHD4, ACAA1, ACKR3, ADA2, ADM, AKAP13, AKAP8L, ALDH2, ALDOC, AOPEP, AP3D1, AQP1, ARG2, ARHGEF3, ARID4B, ATP1B1, ATP2B1, ATP6V0D1, ATP6V1G1, BNIP3, BNIP3L, BRD2, BRD4,
BSG, BTG2, CALD1, CBR3, CCDC92, CCNG2, CD24, CD9, CDIPT, CEMIP, CEMIP2, CH25H, CLU, COLEC12, CPE, CRISPLD2, CSRP2, CXADR, CYB5R1, CYFIP2, DDX3Y, DEGS1, DSP, DUSP14, EIF1AY,
ENAH, EPAS1, FAM117A, FLRT3, FN1, FOXO3, FUCA1, FZD5, FZD7, GABARAPL1, GADD45A, GOLGB1, GPX3, GREM1, GSDMB, GUK1, H1-2, H2AC25, H2AC6, H2BC21, H2BC4, H2BC5, H3C10, HBP1, HECA,
HEXIM1, HLA-C, HLA-DQA1, HMOX1, HSP90B1, HSPA1A, HSPA6, IER5, IFI27, IFI6, IFRD1, INSR, KDM3A, KDM5B, KIF2C, KLF4, KLHL24, KLK5, LGMN, LRP4, LSR, LUC7L3, MAF, MAFB, MAOA,
MAP1LC3B, MAP4K4, MFAP5, MLEC, MMP3, MTSS1, MYLK, NARF, NCAM1, NDRG1, NEU1, NKTR, NOSIP, NPEPPS, NPTX2, PCDH17, PECAM1, PEG10, PELI1, PLPP3, PRAF2, PRKAR2B, PSAP, RALBP1, RAMP1,
RBM6, RGCC, RNASET2, RPS4Y1, RRAGC, RYBP, SAT1, SELENOP, SERPINI1, SERTAD2, SGCE, SIDT2, SLC2A3, SLC6A8, SLC7A7, SNX11, SPINT2, SPOCK2, SPTLC2, SPTSSA, STIMATE, STK17A, STOM, STXBP1, TCIM,
TENT5A, TESC, TGFA, TIMP3, TIPARP, TKTL1, TM7SF2, TMEM45A, TOB1, TSC22D3, TSPAN7, TUBB2A, TUBB2B, TUFT1, TXNIP, ZFAND6, ZMAT3, ZNF331

Down-regulated or lower (149):
NRIP1, PBX1, ARHGDIB, FEN1, GINS1, MRPL11, TSPAN8, RIOX1, S100A6, CCND1, CCL19, MCM4, SLC25A13, MCM3, NUP62, LOXL1, JADE2, MELK, MLPH, PFAS, CRISP3, VRK1, STEAP3, EMG1, EFEMP1,
PAICS, INPP4B, GINS2, ZWINT, RFC3, HDGFL3, SRSF3, TUBB, MRPL12, MPO, PKP4, TOP2A, CA12, NPM1, SLC26A2, SCGB2A1, C1QBP, HPGD, SNRPE, CAPN1, HSD11B1, CBFB, RRM2, UBE2C, SEC22B,
MTHFD1, PLAGL1, BLMH, MCM6, SPRY2, LRRC17, NNT, NME4, ATF1, PLK1, PLAAT4, UGDH, MCM2, MYOF, ANP32E, ALDH5A1, EREG, TRIP6, ERH, CDC20, TSEN2, MYB, YWHAE, HPRT1, CALR,
SUV39H1, CXCL8, SNRPD1, CCNA2, MRPL15, RHOBTB3, PCNA, SYNCRIP, AGR2, PARP2, LMNB1, MDK, HOXB7, NPY1R, SLC27A2, SORL1, PYCR1, AURKA, DNAAF5, TRMT11, TMPO, PITX1, ACSL5, MAD2L1, SMC4,
NOP16, SRC, NHP2, APEX1, DEFB1, SLC5A6, NBN, GABRP, SPC25, SPDEF, ESR1, KIF20A, UCK2, ANP32A, SPTBN1, ABCE1, TMEM109, TYMS, GSTO1, MUC16, UAP1, MCM7, TFF3, SEMA3C, KRT23,
SLC29A1, MCM5, TFPI2, LGALS3, PLAC8, HNRNPA0, PIGB, PIK3C2B, RRS1, TNS3, NME1, DNAJC15, EIF5A, NR2F2, TFF1, RANBP1, PDZK1, CAPN2, PCLAF, IPO5, PDLIM1, SCGB1D2, TCERG1, MTA1
